Organism: Homo sapiens
Source: Enrichr library LINCS L1000 Chem Pert
Set type: genes differentially expressed after treatment with a drug or compound
Resource: https://clue.io/

Up-regulated or higher (43):
- EPS8 (EGFR pathway substrate 8, signaling adaptor)
- BLOC1S1 (biogenesis of lysosomal organelles complex 1 subunit 1)
- PMP22 (peripheral myelin protein 22)
- BCL6 (BCL6 transcription repressor)
- MRM2 (mitochondrial rRNA methyltransferase 2)
- CRYGB (crystallin gamma B)
- ALAS1 (5'-aminolevulinate synthase 1)
- DDX19A (DEAD-box helicase 19A)
- B3GNT1
- PRY (PTPN13 like Y-linked)
- BLNK (B cell linker)
- ABHD2 (abhydrolase domain containing 2, acylglycerol lipase)
- NXT1 (nuclear transport factor 2 like export factor 1)
- KRT31 (keratin 31)
- ANK2 (ankyrin 2)
- CMPK1 (cytidine/uridine monophosphate kinase 1)
- ATP9B (ATPase phospholipid transporting 9B)
- ASS1 (argininosuccinate synthase 1)
- DCUN1D4 (defective in cullin neddylation 1 domain containing 4)
- AOAH (acyloxyacyl hydrolase)
- ANGPT2 (angiopoietin 2)
- NPBWR2 (neuropeptides B and W receptor 2)
- TBC1D31 (TBC1 domain family member 31)
- GABRA6 (gamma-aminobutyric acid type A receptor subunit alpha6)
- EXT1 (exostosin glycosyltransferase 1)
- ALDH6A1 (aldehyde dehydrogenase 6 family member A1)
- DDR1 (discoidin domain receptor tyrosine kinase 1)
- AKIRIN2-AS1
- C6orf62 (chromosome 6 open reading frame 62)
- CCNH (cyclin H)
- CHN1 (chimerin 1)
- ERAP1 (endoplasmic reticulum aminopeptidase 1)
- PLXND1 (plexin D1)
- BCAN (brevican)
- CD93 (CD93 molecule)
- CPNE3 (copine 3)
- HNRNPH2 (heterogeneous nuclear ribonucleoprotein H2)
- B4GALT1 (beta-1,4-galactosyltransferase 1)
- CRYGC (crystallin gamma C)
- BMAL1 (basic helix-loop-helix ARNT like 1)
- BTBD7 (BTB domain containing 7)
- HESX1 (HESX homeobox 1)
- CACNB1 (calcium voltage-gated channel auxiliary subunit beta 1)

Down-regulated or lower (90):
ACSBG1 ADCK2 ANKRA2 API5 APRT ARHGAP28 ARHGAP33 ARL2BP ASAP2 ATF1 AVEN AXIN1 B9D2 BMP3 BNIP3 CDADC1 CDC42 CDT1 CLEC7A COPS7B CTDP1 CUL9 DTNA EDA EDA2R
EHBP1 EIF5A HAVCR1 HAX1 HBB HTR3A HUNK HUS1 ID3 ID4 IER3IP1 IFNAR1 IFT81 IL13RA1 IL22RA1 IMPG2 INPP5D ITIH4 L1CAM LINC00312 LPAR2 LPCAT4 MARS1 MIF MRM1
NAV2 NENF NPEPL1 NQO2 NRP1 NSUN6 OLFML2B OPA1 PDIA5 PKLR PLSCR2 PLXDC1 PLXNA1 POU4F2 PPP1R14B PRDM5 PRDX6 PRX PTPN22 QKI RFPL2 RNASEH2A RPA1 RPL18 RREB1
SERPINB13 SLC29A1 SLC38A6 SLC38A7 SLC3A2 SMC3 SOX11 SRPK3 SSTR3 ST8SIA2 TCF12 TCFL5 TES TGM2 YIPF1

Set: CPC013 HCC515 6H-BRD-K06476055-10.0
